# Genes Down-Regulated In HD Vs Control iPSCs After 130 D Of Differentiation GSE109534

Organism: Mus musculus
Source: Enrichr library HDSigDB Mouse 2021
Set type: gene signatures collected for Huntington's disease research
Resource: https://www.hdinhd.org/

Genes (18):
Atp10b, Npas1, Nrgn, Cpne5, Mt3, Ptchd4, Lhx6, Sptb, Pcdha3, Cdkn1a, Asic2, Inpp5d, Cxcl14, Neat1, Acsbg1, Pcdha2, Pkib, Ntng1

Study: GSE109534
